Genes Changed In dSPNs Of HdhQ111 Vs HdhQ20 PMID32681824
Mus musculus, Enrichr library HDSigDB Mouse 2021

Study: PMID:32681824
Set type: gene signatures collected for Huntington's disease research
Resource: https://www.hdinhd.org/

Genes (78):
Arpp21, Cnr1, Pde10a, Gsk3b, Gng2, Slc25a23, Abi1, Htt, Plcb1, Rab6b, Map1a, Ppp3ca, Kctd1, Gpm6b, Dusp18, Iqsec2, Socs7, Apoe, Ckb, Dmtn, Dlgap1, Foxg1, Mapk8ip1, Agap3, Git1,
Septin5, Scn4b, Bcr, Calm1, Epb41l1, Cacnb3, Pacs1, Zbtb18, Diras2, Lynx1, Nckap1, Mdh1, Prkcb, Cyfip2, Rasgef1a, Mtcl1, Egr1, Hpcal4, Homer1, Sec14l1, Rhobtb2, Sipa1l3, Chn1, Hlf, Anks1b,
Rgs4, Dlg4, Cst3, Ppp1r1b, Agap2, Ptms, Slmap, Fbxl16, Pip5k1c, Efhd2, Cpne4, Ppp1r16b, Gprasp1, Zmynd8, Mapk4, Nfe2l1, Gnao1, Ubtf, Rap2a, Pde1b, Jph4, Ahi1, Ctxn1, Phyhip, Celf1,
Ttc3, Ncald, Pdp1
